BRD-A22713669_BVT 948_PC3_24.0_h_10.0_um
Homo sapiens, Harmonizome dataset LINCS L1000 CMAP Signatures of Differentially Expressed Genes for Small Molecules

Set type: small molecule perturbation
Association: gene-small molecule associations by differential expression of gene following small molecule perturbation
Measurement: gene expression by L1000 assay

Increased expression (181):
1060P11.3, AARS1, ACKR3, ACP5, ADAMTS1, ADIRF, ADRB2, AMOTL2, AREG, ARG2, ARHGAP29, ARMCX1, ARPP19, ASNS, ASPN, ATF3, ATF4, BAMBI, BBOX1, BGN, BHLHE40, BHLHE41, BMP2, CBLB, CCDC85B,
CCN2, CCNL1, CCPG1, CD24, CD55, CDC42, CDKN1A, CEBPG, CHAC1, CLDN3, COL10A1, COQ8A, CRISPLD2, CRY1, CRYAB, CSGALNACT2, CSTA, CTH, CTTN, CXCL2, CXCL3, CXCL5, CXCL8, CYP1B1, DDIT3,
DDIT4, DNAJB1, DNAJC6, DOK5, DYRK3, EDN1, EFNA1, EGFR, EMP1, EREG, ESRP1, ETS2, FABP7, FAM107A, FHL1, FOLR1, FOSL2, FOXO3, GADD45A, GADD45B, GARS1, GDF15, GEM, GPNMB, GPRC5A,
GRB10, GREM1, H1-0, H1-2, HBB, HBEGF, HERPUD1, HES1, HMOX1, IER3, IFI27, IFITM1, IFRD1, IGFBP7, IL1A, IL6, INHBA, ITCH, JUN, JUND, KLF4, KLF5, KLF6, KLHL24, KRT34,
KRT6B, LARP6, LMCD1, MAFF, MAL, MFAP5, MLF1, MMP3, MMP7, MT1E, MT1F, MT1G, MT1M, MYC, NAMPT, NAPA, NEAT1, NEBL, NEDD4L, NEDD9, NFIL3, NPC1, NR4A3, NRG1, NUPR1,
OLFM4, PCK2, PDLIM5, PHGDH, PKIG, PLAAT3, PLAUR, PMAIP1, PPP1R15A, PTGS2, PTN, PTX3, QDPR, RCAN1, RETREG1, RHOB, RIOK3, RIPK2, RNF114, RRAGD, RUBCNL, S100A8, SARS1, SAT1, SERPINB2,
SERPINE1, SIK1, SIK3, SLC3A2, SLC7A11, SLC7A5, SNHG32, SNX2, SOD2, SOX9, SPINT2, SRSF6, ST6GALNAC5, STC2, TAF1D, TAPBPL, TFDP2, THBS1, THBS2, TIPARP, TNFAIP3, TRIB3, TSC22D1, TUFT1, UBE2H,
UPP1, VEGFA, XBP1, ZFAND1, ZFAND5, ZFP36

Decreased expression (137):
AK4 AKR1B10 ANPEP APOB ARMC8 ASF1A ASPH ASPM ATP2A2 AURKA AURKB AUTS2 B3GNT1 BASP1 BNIP3L BUB1 C2CD2 CALM1 CANT1 CCNA2 CCNF CDC25A CDC7 CDCA3 CDCA4
CDK1 CDKN3 CENPA CENPF CKAP4 CKS2 COL4A5 CPD CST3 CTSH CXCL13 DDX52 DICER1 DLGAP5 DLK1 DPYSL3 DUSP4 EIF1AX ELP1 FAM3C FASTKD5 FLRT2 FOXA1 FZD2 GINS2
GTSE1 HMGA2 HMGB3 HMMR HOXA10 HOXA11 HPGD ICMT ITPR1 JADE2 KHDC4 KIF18B KIF20A KPNA2 KRT1 LASP1 LBR LINC00342 LIPA LMNB2 LPGAT1 LRIG1 MAP3K5 MARCKS MAT2A
MCAM MCM3 MCUB MEIS1 MGAT2 MKI67 NACC2 NDC80 NEMP1 NID1 NMT1 NR2F6 NT5DC2 NTS NUSAP1 PBX1 PDXK PGK1 PIP4K2B PLK1 PNISR POLE2 PON2 PPP2R5A PRC1
PRKCB PSMD10 PSMD12 PSRC1 RGS2 RRM2 SCD SERPINB3 SERPINB4 SGPL1 SKP2 SLF2 SORBS1 SOX11 SPC25 SPTSSA SQLE SRSF11 SUB1 SUV39H1 TACC3 TARDBP TBC1D2B TCN1 TFPI
TGFBR2 TRAK2 TRIB2 TSEN2 TUBB6 TYMS UBE2I ZC3HAV1 ZFC3H1 ZFTA ZMYND8 ZNF512B
